Set: CPC006 HA1E 6H-ncgc00165289-01-0.35
Species: Homo sapiens
Database: Enrichr library LINCS L1000 Chem Pert
Set type: genes differentially expressed after treatment with a drug or compound
Resource: https://clue.io/

Up-regulated or higher (13):
ZNHIT6, ZNF79, PVR, NR2E3, ZNF783, GCLC, ZNHIT2, BCKDHB, ZNHIT3, TOX4, PRPF18, PRPF4, AOX1

Down-regulated or lower (16):
- ARID5B (AT-rich interaction domain 5B)
- ATF4 (activating transcription factor 4)
- C11orf71 (chromosome 11 open reading frame 71)
- CCDC59 (coiled-coil domain containing 59)
- CEP57 (centrosomal protein 57)
- CLDN11 (claudin 11)
- GOLPH3 (golgi phosphoprotein 3)
- HOMER2 (homer scaffold protein 2)
- P4HA2 (prolyl 4-hydroxylase subunit alpha 2)
- PRCP (prolylcarboxypeptidase)
- RETREG2 (reticulophagy regulator family member 2)
- SLCO5A1 (solute carrier organic anion transporter family member 5A1)
- TES (testin LIM domain protein)
- TP53BP1 (tumor protein p53 binding protein 1)
- ZNF821 (zinc finger protein 821)
- ZNF83 (zinc finger protein 83)
